# HCAR1 knockdown 96h HT29

Organism: Homo sapiens
Source: Enrichr library L1000 Kinase and GPCR Perturbations
Set type: genes differentially expressed after knockdown, knockout, mutation or overexpression of the named gene
Resource: https://clue.io/

Up-regulated or higher (300):
AANAT, ABCG5, ABHD6, ABO, ACOT7, AEN, AFF4, AKAP11, AMBRA1, AMN, ANP32B, APBB3, APC2, ARID4A, ATF4, ATG5, ATP5MJ, AVIL, AZIN1, B3GALT5, BBC3, BBOX1, BCL2L2, BCR, BCS1L,
BDNF, BIN3-IT1, BORCS6, BRD7, BTBD7, C14orf93, C2orf72, C6orf47, CACNA1E, CALCB, CARM1, CBL, CBLB, CCNB1IP1, CD40LG, CD5, CDH18, CDH3, CDK11A, CEACAM8, CENPT, CEP76, CHRD, CLBA1, CLCN7,
CLDN9, CLEC4E, COX5B, CPLX2, CPT2, CRYBB2P1, CRYL1, CSF2RA, CUL4A, CXCR3, CYP2C8, CYP4A22, DEGS1, DLX2, DNM1, DOCK6, DOHH, DPY19L4, DSCC1, EBF2, ECH1, EIF1AX, EIF3J, EIPR1, ELAC1,
EMC1, EMP1, ENTPD5, EPHA3, ERI2, F13B, FAM110D, FAM153A, FAM204A, FAM3A, FANCA, FBXO42, FKBP14, FKBPL, FMR1, FPR2, FRS3, FYCO1, G6PC1, GAP43, GEMIN2, GFER, GFOD3P, GGA2, GGTLC2,
GK3, GNA13, GNAO1, GOLGA6A, GORASP2, GP1BB, GPER1, GRIA1, GRIA4, GRM5, GSK3A, GSTZ1, H2AC11, H2AC16, H4C4, HDAC4, HEMK2, HFE, HIPK3, HNF1A, HNF1B, HNRNPH3, HOXB5, HRG, HSF2BP,
HSP90B1, HSPG2, HUWE1, IBTK, IFNW1, IGFALS, IGHMBP2, IKZF4, IL16, IL21, ILRUN, INPP5K, INSIG1, IPO8, IST1, KAT6B, KATNIP, KCNIP1, KCNIP2, KIAA1549L, KIF5C, LAMA1, LARP7, LEP, LEPR,
LIPE, LMF2, LOC339290, LPGAT1, LRRC61, LSM14B, LSM2, LTA, LZTS3, MAP1A, MAP4K1, MATN1, MBD4, MED8, MEGF6, MINAR1, MINK1, MMACHC, MOK, MPHOSPH6, MRPL35, MRPS18B, MRTFA, MT1G, MTFR1,
MTHFD2, MTHFR, MYF5, N4BP3, NCK1, NCKAP1, NDRG2, NDUFAB1, NEMF, NFATC3, NHERF4, NIPAL2, NTSR1, NUDT21, NUDT3, OMG, OR3A3, OR5I1, PACSIN3, PAH, PAK3, PALB2, PASK, PCDHGC3, PCID2,
PDE1B, PEF1, PFKFB2, PHGDH, PHYHIP, PKLR, PKP4, PLEKHO2, PLG, PLSCR1, PNMA2, POLH, POU6F1, PRKAA2, PROZ, PRPF4, PRRG2, PSMD1, PSME3IP1, PTGER2, QRSL1, QSER1, RAB3GAP2, RAB40C, RABEPK,
RABGGTB, RASGRP2, RBBP9, RFPL3, RGS7, RIT2, RMI1, RPL22, RRP1, SARDH, SDHB, SEC63, SEPTIN4, SERGEF, SERPINA3, SH3BGR, SIGLEC8, SIRT7, SIX5, SKIC3, SLA, SLC20A2, SLC25A28, SLC25A32, SLC29A2,
SLC39A9, SLC6A11, SLC6A5, SLCO1B1, SMAD5-AS1, SMIM8, SNAP91, SOHLH2, SPHK2, SSRP1, ST20, STAM2, STOM, STOML1, STRN, SUCO, SUPT20H, TBX4, TFDP1, TFPT, TGFBRAP1, TNFRSF9, TNFSF10, TNPO3, TNS4,
TOR3A, TOX4, TPP2, TRAPPC6A, TRMU, TRPM3, TRPV5, TSC22D4, TTPAL, U2SURP, UBE2W, UBFD1, UBXN1, ULBP1, VAX2, VPS11, VPS4B, WARS2, WDR59, WDTC1, ZCCHC4, ZFPL1, ZKSCAN3, ZNF205, ZNF613

Down-regulated or lower (300):
AARSD1, ABCC10, ADAM19, ADGRL1, ADH7, AGFG2, AKR1D1, ANKMY2, AOC2, ASAP1-IT1, ASIC2, ATN1, ATXN3L, AVPR1A, BAZ2A, BRSK2, BTN2A1, CABP5, CACNB3, CANT1, CCDC57, CCDC87, CCR10, CCR4, CD300A,
CD3E, CD80, CDC20, CELA3B, CENPM, CEP135, CHAT, CHERP, CIITA, CNTLN, COQ8B, CR1, CRYBA1, CRYBA2, CTCF, CTLA4, CTRL, CYP2R1, DDR1-DT, DDX19A, DELEC1, DGKZ, DIRAS2, DOCK5, DTL,
DUOX1, EEF1E1, EEF1G, EFCC1, EIF3F, EIF4G2, ELOA2, EMSY, EPPIN, ERN1, ETV3, EXO1, EXPH5, F2RL3, FAH, FAM120C, FAM76A, FASTKD2, FBLN2, FBLN5, FBXO21, FETUB, FLJ21369, FOXB1, FOXN3,
FRMD1, FSTL4, GAPDH, GARNL3, GAS1, GGA1, GK2, GLRA1, GLRA2, GNGT1, GNPDA1, GNRHR, GP5, GPN2, GPR15, GPR173, GPR25, GPR50, GPR75, GRIK4, GRIN2D, GRM1, GSTA3, GTF2H1, H2AP,
HDAC5, HGC6.3, HOXD3, HR44, HTR1B, HTR3B, IFNAR2, IGHV5-78, IGLV6-57, IHH, IMPG1, INSL3, IVNS1ABP, KBTBD4, KCNC3, KCNV2, KDM3A, KHDC1L, KIAA0319L, KIAA1654, KLF11, KRT76, KRTAP4-7, KRTAP5-8, KRTAP5-9,
LAMB4, LARP4B, LCK, LGALS8, LINC01558, LRIT1, LZTS1, MAFK, MAPKAPK2, MCPH1, MEPE, METTL13, MNAT1, MRPS7, MST1R, MTMR1, MUSK, MYO3A, N4BP1, N4BP2L2-IT2, NDC1, NEIL1, NLGN4Y, NOTCH1, NPR2,
NPTXR, NPY2R, NSUN6, NT5C, NUDCD3, OAZ2, OCLM, OCM2, ODF1, ONECUT1, OPRM1, OR1G1, OR7C2, OR7E19P, OXT, PAEP, PAPOLB, PAQR4, PAQR5, PAX3, PBOV1, PCDHA3, PCDHA5, PDE11A, PDE6B,
PDE6G, PDHA2, PDLIM7, PDS5B, PIAS3, PIK3CG, PIK3R3, PIWIL2, PLA2G2E, PLP2, PML, PNLIP, POLR2J, PPIAL4A, PPP1R2C, PPP1R37, PRICKLE3, PRMT2IP, PRMT8, PRP4K, PRPSAP1, PRR7, PSMB4, PYGO1, PYHIN1,
RAMP3, RARB, RBMXL2, RECQL5, REEP5, RHOBTB2, RINT1, RLBP1, RNF216, ROR1, RORB, RPL13P5, RPL19, RPL23A, RPL24, RPL27, RPL7, RPL7A, RPL9, RPLP1, RPS10, RPS13, RPS16, RPS2, RPS27,
RPS3A, RPS6, RREB1, RTF1, RUNDC3A, RUVBL2, S100A10, S100G, SAE1, SCN11A, SCUBE3, SERTAD2, SIAH1, SIRT3, SLC22A14, SLC25A10, SLC25A17, SLC35F6, SLC66A3, SLC9A3, SMARCA4, SMARCD1, SMCP, SMG7-AS1, SNTA1,
SOX30, SP2, SPANXC, SPRING1, SPTA1, SRPRA, SRY, SSR2, SYNGR4, TACR1, TAF6L, TAFAZZIN, TAS2R9, TBL1Y, TCL6, TCP10L3, TEF, TFDP3, TGM1, TIMM17A, TNKS, TOP3A, TP53AIP1, TPT1, TRAV8-3,
TRBC2, TRIM26, TRRAP, TSC22D3, TSPY1, UBR2, UBXN7, UFD1, UNKL, USP11, VENTXP1, WAC, WDR55, XRCC1, XRCC6, ZFY, ZKSCAN1, ZNF14, ZNF205-AS1, ZNF257, ZNF35, ZNF440, ZNF75D, ZNF814, ZW10
